Cell-essential genes in NCI-H322M
Homo sapiens, BioGRID ORCS

Genes with a Scaled Bayesian Factor (BF) greater than 0 were identified as fitness genes (hits) for this cell line in this CRISPR screen. The modified BAGEL analysis computed gene-level BFs by the sgRNAs by averaging them instead of summing them. A 5% FDR threshold was used.

Cells: NCI-H322M (Non-Small Cell Lung Cancer Cell Line)
Setup: Timecourse, 14 Days
Phenotype: cell proliferation
Library: Human CRISPR Library v.1.1 (CRISPRn, knockout, Cas9)
Format: Pool, negative selection
Genes scored: 17995
Analysis: BAGEL
Hit criterion: Score.1 (Bayes Factor) > 0.0
Study: Behan FM (2019), PMID 30971826

Hits (1011):
FAM86B1, LCE1E, RPS3, RPL21, SF3B5, RPL15, SNRPD3, PLK1, RPL18A, UBL5, SNRPE, H2BC7, BCL2L2-PABPN1, RPS28, PLGLB2, RPL37A, RGPD6, SNRPF, NDUFC2-KCTD14, CDC27, PCNA, SMU1, POLR2B, PRPF19, RAN,
RPS11, SF3B3, RBM39, RPA1, CCND1, KIF11, CDK1, DARS1, HNRNPK, SRSF3, RPL5, XAB2, SNRPB, SNU13, WEE1, GTF2E2, TSR2, ATP2A2, PSMB3, DDX56, SNRPA1, RPS5, MAT2A, RPL3, NOP58,
RRM2, CWC22, RPS7, RBM17, AURKB, POLR2A, GTPBP4, MAD2L1, RRM1, RPL36, RPL8, RPL13, DYNC1I2, RPL7, EIF4A3, WDR33, IGBP1, LSM5, VCP, CFAP298, PSMB2, RPS4X, H2BC9, POLR3B, RPL32,
RPL11, CTDP1, RPS14, DUT, COPA, POLR3K, SF1, CDC16, PSMC2, MCM7, RNF113A, POLR2D, ARF4, PUF60, PSMD3, PSMC4, ORC6, CCT4, CSE1L, AAMP, SF3A3, TUT1, H3C14, PRELID3B, H2AC14,
RPL6, NOP56, CRNKL1, GSPT1, LSM7, MCM3AP, MEPCE, ZNG1C, THOC2, POLR3A, LSM3, SRSF7, ABCE1, POLD1, HNRNPL, RPS15, PSMB5, TRAPPC8, COPZ1, CHEK1, EIF3B, DHDDS, MCM2, SRP54, MTBP,
CRKL, NKAP, MED14, MCM5, AARS1, USP37, RPS2, PSMC6, RPL23, NCBP2, RPS21, PSMA6, PRELID1, COPB2, POLR2L, RPL7L1, SFPQ, SEC61A1, NUDT21, POLR2C, RPA3, RPL36A, SAP30BP, SDE2, RPS8,
PRPF38A, UBA52, HINFP, PHB1, TARS1, GINS1, KIN, BUD31, PSMB6, RPL24, CDC123, RPL10A, YRDC, SDAD1, ERH, YBX1, ACTR10, SART3, RPS27A, RPL27A, NARS1, RPS9, DHX8, SCD, IPO11,
RPS19, ACTR2, CDC7, RBMX, U2AF1, FCF1, CHAF1B, MCM6, PAFAH1B1, NPIPA5, LSM4, RPS12, SNRPD1, ANKLE2, RPLP0, ATP6V0D1, USP39, RPL34, ELL, CDC23, RPA2, YKT6, ANAPC10, NOM1, NAPA,
CACTIN, NUP133, PSMA3, RPL31, POLR2E, NAA38, KPNB1, ATP6V0C, RPS18, CDC45, RSL1D1, RPL18, MAK16, ESPL1, THOC5, POP5, TPR, PKMYT1, RPS16, PSMD6, RAD1, SF3B6, SRSF1, PSMA7, STX4,
ALYREF, EEF2, FBXO5, WDR70, H2BC4, COPS6, USPL1, POLR2F, BANF1, RHEB, CDC20, HMGCR, WDR3, ANAPC1, TXNL4A, URI1, DHX16, BUD23, RPS23, RPL12, SPC24, NSF, CDC6, MED31, ZNF574,
EIF3I, SRSF2, POLR1F, GRB2, TNPO3, IMP3, PSMB4, ELP4, MIX23, PIK3CA, AKIRIN2, NUP93, RRS1, RPS15A, H2BC3, SMARCA2, RPL17, NPM1, NIFK, PCF11, PFDN6, LTO1, PFDN2, NUS1, MCM4,
CDC5L, PPP1R12A, PHAX, DHX37, KIF23, GARS1, TRIM37, CLSPN, CDK7, EXOSC3, POTEI, TRIM49D1, PISD, BRF2, PPP1R7, EIF3C, EFTUD2, RPLP1, CDK11A, KANSL2, CARS1, PYROXD1, EIF4E, MED11, SNRPG,
NUP205, GTF2B, INTS11, PTPN23, OGT, NUDT4, PGAM4, SNRNP70, AQR, ATP6V1D, NUP98, MFAP1, COPG1, PPP2R3C, PHB2, SUPT6H, H2AC4, GOLGA6A, DTL, FAM50A, SRP19, RPS24, LSM6, YJU2, RSL24D1,
SIN3A, BARD1, ANAPC5, CHMP2A, SAP18, VHL, LSM2, PSMC3, QARS1, SYF2, LARS1, RPL13A, RPLP2, RRN3, ECD, RANGAP1, YARS1, RPL26, ADSS2, ZNF431, UBAP1, TICRR, THOC3, ZBTB11, RPL27,
DDX54, PAM16, TCP1, PPAN, SPDL1, IK, POLR3F, DDX18, EIF2S2, ETF1, DHFR, PPWD1, RBBP6, RAD51, PPIL2, RPS6, FCGR1BP, SSX2, THOC7, CENPC, TRMT112, MED27, TUBA1C, WDR46, KAT8,
UTP11, COPE, CDT1, NUBP1, NAA15, GPN3, RASA4, NAT10, RPL4, RBM22, RACK1, UGT1A5, POLE2, PPP1R2, TOP2A, HSPA9, CLP1, FARSB, INTS9, EIF3D, CYP3A43, SUCLA2, WDR82, SF3A2, RPAIN,
PSMA2, DDX6, POLD3, CKAP5, GABPA, POLR1B, XRCC6, POLR2H, EIF3F, ARCN1, H2AC6, SUPT16H, RFC4, NSA2, PSMD14, MYC, ISY1, SPC25, SLC39A10, GSK3B, U2SURP, PPP1R10, EXOSC6, RAD9A, BCL2L1,
RPL35, EIF2S1, IL36B, DYNC1H1, EXOSC9, H3C13, TAF1, CDC73, DTYMK, VIRMA, SCAP, PELO, ERCC3, EFL1, RPF2, HNRNPC, TCOF1, SRBD1, COPS5, GTF2E1, ABCB7, DDX55, RNPS1, BRIX1, U2AF2,
NUP214, AK6, TMEM183A, CCT8, TOPBP1, GMPS, RPL14, NDC80, EIF2B3, RPAP1, CCNK, MRPS5, CDC40, UBE2D3, EIF2B2, VPS28, COXFA4, ELOB, KARS1, MCM3, PRPF18, RPL19, HBS1L, KRTAP4-8, NOP16,
BDP1, ZNG1A, SLU7, PSMD1, INTS4, CENPE, SNAPC3, NOP9, H2AJ, ZNF830, H2AC17, VPS18, LCE3D, TPX2, UPF2, WDR43, RAD17, RBM8A, POLR3E, TAF4B, POLR2I, UBTF, NIBAN1, NUCLEOLIN, NCKAP5L,
BCAS2, POLR3C, NUF2, PPIAL4G, SNRNP200, EIF3G, RNGTT, PDAP1, RPL30, ALG2, SPOUT1, NFE2L2, SBDS, SF3A1, GNL3, TANGO6, BRD8, RTF2, GINM1, HMGCS1, NUTF2, KRR1, ETFRF1, RBM14, FAM32A,
ANAPC2, UBE2V1, XPO1, NIP7, UFD1, MED28, CPSF3, YPEL5, SRRT, RBM42, BIRC5, SS18L2, WTAP, CTR9, RUVBL2, USP8, INTS2, DPY30, PNN, TLK2, H2BC8, SNW1, POM121C, GTF2IRD2B, HTATSF1,
UTP15, SNRNP35, FKBP1A, POP1, FBL, CHAF1A, GPKOW, ALG11, RNF24, ARGLU1, NOL10, BAZ1B, PSMC1, YJU2B, RAC1, SEC61G, GAB1, PRAMEF6, DHX36, POLR1C, MDN1, PRPF40A, ABT1, H2BC11, SURF6,
ATP5MG, DNM2, ESS2, RALBP1, RIOK1, IRS4, MPHOSPH10, DDB1, PCBP1, RPL38, CCNA2, BMS1, H2BC13, NOP2, TM2D2, ATR, BMP8A, TRRAP, ADAR, VPS37A, ZNF407, INCENP, SNRPD2, EXTL2, HNRNPA2B1,
DAD1, RFC1, NUP155, LAMTOR3, CNOT1, PWP2, RBM25, CHMP6, GNL3L, LAS1L, USP17L5, SNAP23, GTF2F2, EIF2B5, CCT7, NRF1, SKA3, CDK12, POLA2, PRPF4, YTHDC1, RBX1, LUC7L3, HMGN2, GGTLC2,
PRKRIP1, RAD21, RCC1, LTV1, PMPCB, CDC26, UBB, EIF2B4, MT1E, KIF20A, LSM14A, SCAF1, TRAPPC3, KCMF1, NME1-NME2, RAB10, CENATAC, TERF1, CENPW, MAD2L2, CWF19L1, NCBP1, FAM133A, WDR36, GTF2A1,
NEDD1, ATP6AP2, IREB2, NOMO1, LSG1, GTF2H2C, NCAPH, CEP192, RACGAP1, TIMM23, NCAPD2, RFC5, PSMA4, TUBG2, RCOR2, CPSF6, ANAPC4, RABL2A, MIS18BP1, CTU2, PCDHB2, MMS22L, KRAS, FARSA, RPL35A,
LDHA, SGO1, TMEM184C, METAP1, SMC4, ANAPC11, IPO13, PPP1R11, NOP14, PSMA5, RGPD2, BTF3, POLE, EXOC1, FAAP20, DIMT1, USP7, RPSA, CDC37, CHMP7, SEH1L, SNUPN, NDUFB9, NUP107, UBE2I,
YWHAE, SSRP1, B4GALT3, NUP153, SRP9, SEC22A, PSMA1, MED4, WDR5, H2AC7, SEC63, MIOX, ILF3, ATAD2, TCEAL3, FAR2, ISCU, PCID2, PHGR1, WDR1, SCARF1, RBBP4, SNAPIN, MTREX, HCFC1,
DDX39B, ELOC, ZBED11, SART1, ZNF844, PSMB7, SKA2, IQCB1, DCAF6, HSPA5, PABPC1, MED30, CHCHD3, UXT, RLIM, RGS13, SPDYE1, IPO7, RAMAC, ADH5, PCNP, IMMT, DDX17, NMD3, MED9,
PGAM1, ARHGEF2, ITGA11, RCN1, HSP90B1, GLRA2, ATP6V1A, SMARCA5, AP2M1, ARID4B, NCAPG, AGR3, CTCF, ICE1, SHLD1, NOTCH2NLA, ZDHHC5, RPS13, H2AC12, VNN2, CLTC, BYSL, GTF2H1, SSB, PRPF8,
ELP2, TOR1AIP2, RPP14, TRIM72, KLB, TMA7, CTAGE9, SKA1, CCT3, DNTTIP2, WDR75, PSG2, EIF1, DDX41, WDR77, HMGB3, MIXL1, RMP24, NHP2, FANCL, SUPT5H, BAG4, EPRS1, PDCD11, DSEL,
SENP6, NFYA, NOL7, ZC3H13, ASPDH, TTF1, CCNB1, METTL14, COPS2, AGL, RPF1, IGLON5, PDZD4, PDCD7, NOLC1, EIF2S3, CCDC174, CDCA8, NAPG, DBR1, PAICS, PPP1CB, UBA1, FBXW11, KIF2B,
ZNF43, PDE6H, TBL3, CNGA1, CA5A, MTRF1, WARS1, TJAP1, ASIC1, TAS2R10, KRTAP5-10, TNS3, SNRNP27, EHMT2, PNO1, TIGD4, RPP40, TPT1, CNOT9, YAE1, MCM10, ABCB5, RPS25, COX19, NCAPD3,
RPL37, PPP3CB, NPLOC4, POLA1, GLRX, CMC1, PLRG1, NUP160, CADM4, ARMC5, LCE2A, SMG5, RAD51C, NUP62, BRF1, BMPR1A, CLTRN, NDE1, ZNF593, SYMPK, EIF1AD, SOX2, DCTN6, EGFR, DNAJB6,
PSMF1, BUB1, PTMA, COMMD3, SF3B2, PES1, NAA50, DDX10, NIPBL, NOL12, PRP4K, IFITM3, NVL, BAK1, ATP6V0B, DDX4, DDX5, CCNH, CORO6, EIF3A, RUVBL1, NUMA1, CD86, ISY1-RAB43, PA2G4,
RRP1, RIC1, ZDHHC18, SLC25A41, CDK9, HEATR1, DPF2, MGAT4A, EIF4G1, ATP6V1H, CFAP95, ACTR3, DRAM1, MASTL, GSTA5, SNRPB2, RNMT, SLC4A7, OXA1L, HUS1, CLCC1, SACM1L, MORC3, CCT5, ATRIP,
ANKMY2, NAIP, GPCPD1, UPF1, SMC1A, FPGT, PSMD12, SKIC8, ATL1, CPSF2, NEDD8, CTNNBL1, XPO5, RANBP2, ANP32B, GIGYF2, ACIN1, RNF168, CSTA, DEFB103A, NUP85, PNISR, H3C15, CPSF4, POMP,
CCDC93, NOPCHAP1, SOD1, HARS1, FAM133B, CCDC86, PTPN11, PZP, RSPH9, PPP1CA, PDZD9, ZMYM1, TOP3A, FSD1L, IDH3A, C1S, FSAF1, DHFR2, BCAP31, VDAC1, MED10, EIF1AX, RNF212B, RTF1, TMA16,
CARM1, FAAP24, ATP6V1B2, EIF5A, SCFD1, WDHD1, TIMM44, CIAO3, RPRD1B, KIF4A, SLC6A8, EXOSC8, NCAPG2, RPP38, ZNF443, URM1, CNOT7, GPN1, EXTL3, CHERP, GIT1, UTP20, CD151, PSMD8, USP5,
SMG1, POTEM, PLA2G10, RABGGTB, SLCO1B7, MAGEA6, SPANXN4, PIWIL3, HNRNPH1, RAD52, TGS1
